Organism: Homo sapiens
Source: Harmonizome dataset LINCS L1000 CMAP CRISPR Knockout Consensus Signatures
Set type: gene perturbation
Association: gene-gene associations by differential expression of gene A following perturbation of gene B
Measurement: gene expression by L1000 assay

Increased expression (250):
XPO7, CHI3L1, FIS1, SIRT3, IGFBP5, CSGALNACT1, UCHL1, BAMBI, PCK1, SLC4A4, DEFB1, RALB, SCD, SLC5A6, SPRED2, ENO2, PRKCA, ALDH5A1, ARG2, CDH2, TAL1, NPY, SCN3A, MARCHF8, LYPD1,
TBL1XR1, NAV2, TGM2, HMGB3, SLC3A1, SALL1, AOC1, ALOX5AP, TADA2A, PGGHG, LTA4H, CES1, CYBB, MPP1, SERPINA1, IVNS1ABP, PGD, MAMLD1, CETN2, CAPG, RUBCNL, MMP12, LRIG1, LGR5, BBOX1,
CDC42EP3, AUTS2, SEPHS1, GLOD4, MRPS16, EPHB2, CNN3, AMACR, MME, NEBL, HMGB1, ACP3, CD9, FZD5, DDX11, ELOVL5, MNDA, BPGM, STK24, CASP2, C14orf132, TUBB2A, FABP1, HSPH1, ABCG2,
SLC22A4, NUDT4, CX3CL1, SATB2, STEAP1, CLC, FXYD2, ABCC4, MMP8, EFNB2, ZNF22, CRYBG1, TMPRSS2, AGTR1, KLK3, GRAMD1C, MYB, PFKP, POLR2D, ITGB3, SGMS1, CTSZ, UPB1, MGAM, IL2RG,
ACSL3, KLK2, CHMP4A, AFF1, ST6GAL1, SYBU, DPEP1, DMTN, HILPDA, TP53I3, CS, ZBTB18, CYP4F3, TMEM100, ZC3H13, ARL4A, NME4, CRYL1, PAH, NEO1, ARG1, OLFM4, PITRM1, PAAF1, GRWD1,
RCAN1, PRUNE2, CYP1B1, ACACA, SEC31A, CORO1C, ASRGL1, DEPP1, PER2, KL, ID4, RANBP1, BCR, GLUD1, WEE1, DLEU1, PCCA, ECI2, TARP, ANKRD17, PRKD1, AZU1, SMCO4, ACOX1, USP12P1,
MSRB1, TPX2, EIF2AK2, RUVBL2, RNASE3, SLC7A1, REG3A, MS4A3, PKD2, ALB, MEPCE, IDO1, RIT1, COA3, MSMO1, GSPT2, RGCC, CEACAM8, TALDO1, BANF1, SLC1A1, EXOC5, RNASE6, CCNA2, PRKAR2B,
PSMB9, ARL3, YWHAZ, PKM, TMC5, KLF1, PBX3, FAXDC2, CDH16, SLC16A4, GLUD2, JADE2, WFDC2, SUCLA2, AKAP7, UBA6, CAPRIN1, DLGAP5, SLC30A9, B4GALT6, IFT27, XIC, SMG7, NUTF2, PRG2,
ERAP2, TRIM68, CLNS1A, PTPRD, FAM111A, NOC3L, SPON1, GRB7, LCP2, S100A12, DACH1, GTPBP1, SEC14L2, CLEC4A, DCTN4, HPN, MRFAP1L1, MICAL3, RDH11, OARD1, IARS2, CYP4B1, ACLY, PCTP, TUBB2B,
CASC3, PATZ1, CDH1, RFC3, DPYS, FAM13A, DNTT, UPF2, BAAT, SLC16A1, TRIP6, CTPS1, DCUN1D4, TRIB2, LDLRAD4, TSG101, SCARA3, MET, SRRD, BANK1, AARS1, ZNF395, FAIM, PFKFB3, TNS1

Decreased expression (249):
DLK1 FABP4 BMP4 AMIGO2 RTN2 HOPX DKK1 CXCL14 CFD MB S100P SERPINB5 HSD17B2 MYBPC1 ACTA1 CLEC2B OSR2 PDLIM3 DHRS2 TNNC1 CILP TTN COQ8A DCN MYL2
SRPX CKM HS2ST1 SERPINF1 C3 ZNF91 SNAI2 S100A8 KLHL41 ANXA10 DNAJA3 MYL1 MFAP4 KRT7 TOB1 KLF2 FST DCLK1 FBXO11 NUAK1 APOD ACTG2 LAMP5 MAP7 MYOT
DES KRT19 PROM1 PEG3 ITM2A FRZB TSPAN4 EEF1A2 PMP22 PDGFRL TNNI2 MYH2 METRN GAS1 LAMA2 PCSK6 MBL2 MFAP5 SLN SMPX ABCA8 STK10 SLPI GREM1 PHACTR2
TNNI1 SLC38A1 MFAP2 TMEM70 COL15A1 TAGLN TPM3 CFH ALDH1A3 ASS1 ABHD3 THBS4 IGF1 RHOBTB3 PLXNC1 CDH11 IL6 HMGCS1 TFPI ADH1B PTGIS MYH11 CRABP1 CSRP3 CX3CR1
PITX1 ENO3 SECTM1 PLSCR3 TFAP2C TNNC2 GOLGA8H MXRA5 TFF2 CALML5 CD36 TNNT1 TNNT3 CEL S100A7 IKBKE TXNIP SPON2 ADRA2A PLTP FCGBP COL4A5 RNASET2 PIP CCL19
TFF1 RGS13 LGALS3BP F13A1 HSPB1 NUPR1 SGK1 GATA6 HSPB8 OLFML2A MYL11 DSG3 SFRP4 CHAC1 RBFOX1 KCNS3 PLAGL1 PAX6 BTBD3 MYBPC2 TENT5A FILIP1L RCAN2 PTK2 SLC31A2
ATP2A1 GUCY2C CITED2 KRT17 IRAG2 SLC16A6 VAMP1 C1R KLF4 CA3 COL10A1 LMO2 AQP3 SYNM FBLN2 ACKR3 CD163 HMOX1 LYZ SPHK1 CXCL12 ACTA2 SVEP1 FADD LGALS13
PRKACB PRPS2 ABHD17A PAPSS2 LDB3 BTG2 C1orf56 LY6E CSTA KRT13 PPARG PLA2G2A MYOZ2 ADCY9 USP13 MARCHF3 SDF4 PTK6 PDLIM5 ARHGAP29 SUB1 SLC2A10 SYNC MYOZ1 TMEM45A
SLC38A2 GLT8D2 SERPING1 ASPN TIMP1 HSPB3 ARL14 PRSS3 RGS16 CHGB DPYSL3 EMID1 OLFML1 PBX1 HSPA2 LYPD3 COL14A1 ACTN2 NELL2 IFI27 SDC1 ACTC1 NR2F2 DDAH1 VPS4B
ANXA6 PLK2 MARCKSL1 SIM2 GPR37 PTGER4 PLN MKNK2 MAGEA12 LAMB1 TMED5 SYT1 PKP2 CLEC3B SOWAHC CASQ2 NMU MX2 IRS1 CRIP1 PYGM IGFBP4 RNASE1 SUSD4

Set: HLA-DRB5
major histocompatibility complex, class II, DR beta 5. HLA-DRB5 belongs to the HLA class II beta chain paralogues. This class II molecule is a heterodimer consisting of an alpha (DRA) and a beta (DRB) chain, both anchored in the membrane. It plays a central role in the immune system by presenting peptides derived from extracellular proteins. Class II molecules are expressed in antigen presenting cells (APC: B lymphocytes, dendritic cells, macrophages). The beta chain is approximately 26-28 kDa and its gene contains 6 exons. Exon one encodes the leader peptide, exons 2 and 3 encode the two extracellular domains, exon 4 encodes the transmembrane domain and exon 5 encodes the cytoplasmic tail. Within the DR molecule the beta chain contains all the polymorphisms specifying the peptide binding specificities. Typing for these polymorphisms is routinely done for bone marrow and kidney transplantation. DRB1 is expressed at a level five times higher than its paralogues DRB3, DRB4 and DRB5. The presence of DRB5 is linked with allelic variants of DRB1, otherwise it is omitted. There are 4 related pseudogenes: DRB2, DRB6, DRB7, DRB8 and DRB9. [provided by RefSeq, Jul 2008] (NCBI Entrez Gene Database, 3127)
Link: https://ncbi.nlm.nih.gov/gene/3127
